CPC012 HT29 6H-BRD-K81795824-10.0
Homo sapiens, Enrichr library LINCS L1000 Chem Pert

Set type: genes differentially expressed after treatment with a drug or compound
Resource: https://clue.io/

Up-regulated or higher (34):
PRPF18 APOE ARHGAP22 ARHGEF3 APAF1 HLF JUN C6orf47 ARHGEF6 LILRB3 FAM135A KIR3DL1 CDHR1 ANO10 ATP6V1E1 ADH5 JPT2 TANK CEP72 ITGB5 COCH GUF1 HOMER2 TIMCC B9D2
ASS1 AASS ITGB6 PTPN22 ST8SIA3 ERLIN1 BCLAF1 NRG1 SH3BP5

Down-regulated or lower (21):
- AAGAB (alpha and gamma adaptin binding protein)
- ADCY9 (adenylate cyclase 9)
- ANXA9 (annexin A9)
- BUB1 (BUB1 mitotic checkpoint serine/threonine kinase)
- CALM1 (calmodulin 1)
- CHIC2 (cysteine rich hydrophobic domain 2)
- DAXX (death domain associated protein)
- DRD1 (dopamine receptor D1)
- EGFR (epidermal growth factor receptor)
- GNL3L (G protein nucleolar 3 like)
- HRH4 (histamine receptor H4)
- LINC00588 (long independently transcribed non-coding RNA 588)
- NOS3 (nitric oxide synthase 3)
- OXA1L (OXA1L mitochondrial inner membrane insertase)
- PLEKHM1 (pleckstrin homology and RUN domain containing M1)
- PLSCR4 (phospholipid scramblase 4)
- RIMS2 (regulating synaptic membrane exocytosis 2)
- SEC22B (SEC22 homolog B, vesicle trafficking protein)
- TARBP1 (tRNA guanosine 2 -O-methyltransferase TARBP1)
- YRDC (yrdC N6-threonylcarbamoyltransferase domain containing)
- ZNF862 (zinc finger protein 862)
